Organism: Mus musculus
Source: Enrichr library HDSigDB Mouse 2021
Set type: gene signatures collected for Huntington's disease research
Resource: https://www.hdinhd.org/

Genes (36):
- Sparc (secreted acidic cysteine rich glycoprotein)
- H2ac19 (H2A clustered histone 19)
- B2m (beta-2 microglobulin)
- H2aj (H2J.A histone)
- Tagln2 (transgelin 2)
- H2bc14 (H2B clustered histone 14)
- F13a1 (coagulation factor XIII, A1 subunit)
- Pgrmc1 (progesterone receptor membrane component 1)
- Gapdhrt2 (glyceraldehyde-3-phosphate dehydrogenase, retrotransposed 2)
- Tmsb4x (thymosin, beta 4, X chromosome)
- Gnas (GNAS complex locus)
- Ubc (ubiquitin C)
- Ncoa4 (nuclear receptor coactivator 4)
- Pf4 (platelet factor 4)
- Tln1 (talin 1)
- Oaz1 (ornithine decarboxylase antizyme 1)
- Nrgn (neurogranin)
- Flna (filamin, alpha)
- Rgs10 (regulator of G-protein signalling 10)
- Itga2b (integrin alpha 2b)
- Gpx1 (glutathione peroxidase 1)
- H2ac20 (H2A clustered histone 20)
- Clu (clusterin)
- Actb (actin, beta)
- Ppbp (pro-platelet basic protein)
- Myl12b (myosin, light chain 12B, regulatory)
- Fth1 (ferritin heavy polypeptide 1)
- Myl6 (myosin, light polypeptide 6, alkali, smooth muscle and non-muscle)
- Ptma (prothymosin alpha)
- Top3b (topoisomerase (DNA) III beta)
- Ywhah (tyrosine 3-monooxygenase/tryptophan 5-monooxygenase activation protein, eta polypeptide)
- Pkm (pyruvate kinase, muscle)
- Ccl5 (C-C motif chemokine ligand 5)
- Mlh3 (mutL homolog 3)
- Tuba4a (tubulin, alpha 4A)
- Ubb (ubiquitin B)

Set: Top 50 Human Platelet-Expressed Genes PMID18839115
Study: PMID:18839115
